Set: Eosinophils Il-3 Beta-Chain Il-5 GSE128027 2
Species: Homo sapiens
Database: Enrichr library RNAseq Automatic GEO Signatures Human
Study: GSE128027
Set type: genes differentially expressed between conditions of a GEO RNA-seq study

Up-regulated or higher (250):
ABCC4, ABCF1, AGK, AOC1, APMAP, ARHGAP18, ARL3, ARL4C, ARL5B, ARL6IP5, ASS1P1, ATP8B4, AURKA, BCL10, BIRC3, CAPG, CARD19, CCDC142, CCL4, CCND2, CCNF, CD44, CD82, CD84, CDC42SE2,
CDK2, CDKN1A, CISH, CLCN7, CREG1, CRIM1, CSF2RB, CTNS, CTSB, CTSC, CTSD, CXorf65, CYLD, DDHD1, DDX39A, DDX59, DENND11, DGCR8, DUSP3, E2F6, EGLN3, ELOB, ERGIC2, EXOG, EYA3,
FAH, FAM20B, FCGR2B, FLCN, FMNL3, FNDC3B, FPGS, FRMD8, FTL, GADD45G, GATAD2A, GFI1, GGT5, GLMN, GMEB1, GNA15, GPR160, GPR35, GRINA, GRK3, GSS, GSTM3, GSTP1, HCAR2, HCAR3,
HCCS, HINT1, HLX, HMG20B, HPGD, ICAM1, IFNGR1, IGFLR1, IL10RA, IL13RA1, IL1B, IL2RG, IL9R, ILRUN, IRAK1, IRF2BPL, KCTD11, KCTD5, KCTD7, KEAP1, KLHL5, KPNA2, LACC1, LAGE3, LAT2,
LATS2, LMAN1, LMNA, LPXN, LRG1, LRPAP1, LTB, MAFG, MAK16, MAN2B1, MAT2A, MCMBP, MED19, MED20, MGAT3, MRPL41, MTCL2, MTHFD2, MVD, MXD1, NANS, NCOR2, NDFIP2, NEMP1, NEU1,
NFE2L2, NFKB2, NFKBIA, NFKBID, NFKBIE, NFKBIZ, NPL, NSMAF, ORAI1, OSTM1, PARL, PDLIM1P4, PEA15, PHF23, PHTF2, PILRA, PIM2, PLAUR, PLD3, PLEC, PLIN5, PLPP1, PLPPR2, PLXDC2, PMP22,
PPARD, PRDM1, PRR5L, PRRC2B, PTPRJ, RAB5A, RAPGEF1, RAVER1, RBBP8, RBM7, RELB, RENBP, RHBDD3, RIT1, RMP64, RNF144A, RNF185, RNF24, RP11-48B14.1, RP11-80H18.3, RP11-8H2.1, RPS19BP1, S1PR1, SAC3D1, SAE1,
SAMSN1, SCAMP2, SDE2, SEC62, SEMA6B, SH3TC1, SKIL, SLC11A2, SLC1A4, SLC1A5, SLC20A1, SLC22A20P, SLC23A2, SLC25A19, SLC25A33, SLC2A3, SLC39A1, SLC39A3, SLC39A9, SLC45A3, SLC48A1, SOCS1, SOCS4, SPN, SPPL2A,
SQSTM1, SRXN1, SSH1, ST3GAL6, STARD10, SWAP70, SYNGR2, TAF9B, TARDBP, TBC1D8, TBL1XR1, TESC, TFE3, TGIF1, TGIF2, TIMM8A, TIPARP, TMEM138, TMEM176A, TMEM176B, TMEM205, TMOD2, TMX2, TNFRSF12A, TNPO1,
TOLLIP, TRAF3, TRIM13, TRMT1, TUBA1B, TUBG1, TXNRD1, UBA2, UBE2W, USE1, USP3, VDR, WSB2, YWHAE, YWHAG, ZC3H12A, ZCCHC10, ZEB2, ZMAT3, ZMIZ1, ZNF189, ZNF195, ZNF234, ZNF275, ZNF583

Down-regulated or lower (250):
MS4A6A, CH17-296N19.1, MAP3K7CL, SLC40A1, SEMG1, CYP7B1, TSPAN2, MSRB2, TMEM198B, GPR82, SUSD3, ESAM, SLC67A1, F13A1, CSF3R, HRK, REC8, EHD3, MEIS2, GSTM4, IFIT2, PEAR1, CARS2, RP11-290H9.2, N4BP2L1,
MYCT1, RNASE3, ERAP2, LDHAP2, WNT5B, RP11-755J8.1, GMPR, XAF1, XKR8, CDK15, BAZ2B, SCML4, C4orf33, TSC22D3, UBE2L6, CDRT4, TREML3P, KIF28P, ITGA2B, BACE2, SH3BGRL2, PCDH8, SLC16A14, GNAZ, KRT23,
SNCA, P2RY2, PDZK1IP1, CETN2, CTDSPL, RHOBTB1, TNFSF13B, DHRS9, FAM110A, PRKAR2B, BAIAP3, AGAP7P, TMEM40, DDX11L10, IRAG1, GP9, CPVL, MPL, HIRA, FANCA, HIRIP3, C1GALT1, KCNIP2, LTBP1, CORO6,
DLG3, LOC102723475, LY6G6F, STAT6, ANKRD20A17P, PAQR8, DDX60, F12, NKAPP1, APOBEC3G, RBPMS2, CLDN10, BTN3A1, OAS1, TAGLN2, GNG11, ENTPD2, ABTB2, TRIM22, AKAP19, ZBP1, BP-2189O9.2, CLDN5, RTP4, DHX58,
MPP7, CD300E, PDLIM1, ACP3, RGS6, ZNF281, FCGR3B, ANXA2R, CSF1R, RNASE2, FGR, MME, MAP2K6, ADGRE5, PLCH1, CD300A, ITGB3, PGGHG, SCLT1, SLC15A4, SCGB3A1, CD28, LRRC32, AGA, SMOX,
ARHGEF40, NAA80, IL34, HIC1, PKHD1L1, SFMBT2, ECE1, GUCY1B1, ADAM19, SVOPL, ADAMTS7P1, SRBD1, F5, TUBA8, FHL1, ACTA2, CNTNAP3, SLC5A9, RCL1, CAVIN2, SLC18B1, LGALS9C, CLGN, SPX, JADE1,
MMRN1, TUBB1, PHOSPHO1, CPNE5, FBN1, USP18, RPS9, RPGRIP1, C16orf86, PLB1, PXYLP1, AQP10, DGLUCY, ITGA4, CHPF, TNS1, OAZ2, ALDH1A1, CYSLTR2, TSEN34, TREML1, INPP1, IFI44, EAF2, SIRPB3P,
SMPDL3B, HES4, CARINH, TPPP3, MT2A, CHRM3, CIP2A, TNFRSF10C, CCN3, RGS3, NRGN, C3orf86P, GUCY1A1, CASP1, RPL21P123, IFIT3, PRIMPOL, DMTN, CARD16, ABLIM3, FAS, MYZAP, CYP4F12, LRRC17, P2RY13,
ACRBP, CMTM5, LRRC4, AC097523.1, MYOM2, BLVRA, BTN3A2, MCCC1, FSTL1, RGL4, ANKRD55, GADD45A, RPL13AP5, MPIG6B, BATF2, GRAP2, GAS2L1, RPGR, PLAAT4, SEPTIN11, VCAN, SP140, SELL, TFF3, RNF141,
PRF1, PF4, APOBEC3A, PTCRA, SPARC, CFAP45, CA4, ANXA1, FAAH, IGFBP6, ALPL, SELP, CERKL, CLEC4C, DUSP1, CST3, CDK5R1, MX2, SPATA6, AL928654.7, LIPA, DEFA4, BEX3, MGAM, CXCR2P1
